Organism: Homo sapiens
Source: Enrichr library LINCS L1000 Chem Pert Consensus Sigs
Set type: genes differentially expressed after treatment with a drug or compound
Resource: https://maayanlab.cloud/sigcom-lincs/#/Download

Up-regulated or higher (246):
EPHA4, MSX1, FAP, LPAR1, CD58, RAB13, FKBP14, DCN, PCP4, ID1, TWIST1, ID3, IFITM1, TNFRSF11B, KLF10, IL1B, BCL7A, NDUFV2, PID1, HOXC10, SPINK1, PDGFRA, F2RL1, SPRY1, CASP8,
LGALS1, EPS8, HOXB2, NFE2, FXYD5, MRPL40, CCK, TNFAIP6, CBS, MDK, ENOPH1, SLC1A5, RGS2, STEAP1, LOX, SH3BGR, RPS4Y1, YWHAH, GADD45A, PDCD10, SLC35F2, GPM6B, CPA3, SERPINF1, DDX3Y,
BTG3, AOC1, PSPH, PLPPR4, LAMP5, COMP, STC1, KRAS, MED15, CXCL8, SIRT3, CHIC2, RPA3, PENK, CYP1B1, GNAI1, NDE1, ARL4A, ADK, CCN2, TIMP1, GDF15, PSMD5, INHBA, CD99,
PDZD8, CDC20, HDAC9, DKK1, CFB, HOXB6, P4HA1, MT1E, STRN3, EIF1B, ACOT9, PNP, MMD, G0S2, CDC45, PLS3, DCK, KLHL2, SMAD1, CEBPB, OSR2, GPRC5A, MT1F, PPP3CA, MID1IP1,
ELL2, DLC1, DCLRE1C, SUV39H1, MMP7, TPBG, APOD, LMO4, IFITM2, PSAT1, EIF1AY, ADH5, CTSK, SLC7A11, CYBRD1, UAP1, TPSB2, ISG15, CDS1, TFPI, RNF24, BCL3, TMEM158, SDC2, MNAT1,
EYA1, POPDC3, PDGFRB, RBP4, AQP9, INTS12, ARG2, GOT1, MME, ABHD3, SERPINH1, THAP7, PLTP, EMP1, CD248, UFM1, IGFBP5, NUP54, CTH, THY1, PDP1, RAMP1, CDCA4, MT1G, ENC1,
ANXA1, NPTX2, PAMR1, PROM1, FBLN1, SST, MAZ, SMURF2, MUC4, CASP4, SHMT2, SH2B3, CEMIP, GLRX2, IFNGR2, CDC42EP3, TUBB6, FHL2, CSNK1D, IL1R1, BACH1, PRSS8, CDC25B, HP, TGFBI,
DNAJC12, BAG2, NCKAP1, PCOLCE, SLC12A2, KDM5D, COMT, GLUL, RPS6KA2, TSPAN1, PDGFC, MBOAT7, F3, PIK3CA, NPTX1, CXCL2, DDIT3, GEM, ACTG2, IGF2BP3, PPP2R3C, PCK2, FGF13, HOXB7, SLC38A2,
RANBP1, SYBU, NARF, TGIF1, IL13RA2, BCR, SNAI2, AGO2, CXCL14, TRHDE, POLR3C, TRIB3, FOXG1, LRRC17, ASS1, KDELR3, ADORA2B, ECM1, C2CD2, CHN1, CASP7, MAP1S, RGS4, PERP, NMU,
COL11A1, VTCN1, HOXC6, PLCB1, PGAM1, THBS1, VEGFA, TPSAB1, ASNS, MBIP, CEBPG, ARHGEF2, GREM1, COL3A1, ATF4, IFI44, PAK1IP1, CHAC1, GABRA2, CD44, TMC5

Down-regulated or lower (247):
ABCA3, ABCC10, ABCC4, ABLIM1, ACLY, ADA2, ADGRG6, AGBL5, AGTPBP1, AHNAK, AK4, AKR1B10, AKT3, ALDH1A1, ALDH1A2, ALDH3A1, ALDH3B2, ALDOC, ALG8, ANOS1, AP1M2, ARHGDIB, ATP6V1D, BHLHE41, C3,
CA12, CA2, CAPN3, CCL5, CCNB1, CCNL2, CCR2, CD14, CD200, CD27, CD40, CD8A, CDH1, CDH2, CELSR2, CHD7, CHI3L2, CLNS1A, CLU, COL4A3, COL4A6, COTL1, COX17, CPS1, CRIP1,
CRYAB, CSTA, CTSH, CX3CR1, CXCL13, CXCL9, CYBA, CYBB, CYCS, DCT, DHCR24, DMD, DMTF1, DUSP22, ECHDC2, ELF5, EPHB2, EPHX2, ERBB3, ERMP1, FABP4, FBP1, FEM1B, FGFR4, FGL2,
FLNB, FMO2, FN1, FNBP1, FOSB, FOXN3, FXYD2, FYB1, GAB2, GABRE, GALNT11, GALNT14, GANAB, GATA3, GBP1, GLA, GM2A, GOLGA8A, GPC3, GPX2, GPX3, GRB14, GREB1, GSTA4, GZMK,
HACD1, HK1, HLTF, HMG20B, HMGCS2, HPGD, HSD17B4, HSPA1A, HSPB8, HSPG2, HTATIP2, JADE2, KANK1, KAZN, KCNK3, KCTD12, KIF1B, KLK6, KLK7, KLK8, KRT7, KRT8, KYNU, LDOC1, LGALS2,
LIMCH1, LTBP2, LYPD3, MACF1, MAF, MAFB, MAGED2, MAL, MAMLD1, MAP7, MAST4, MATN2, ME1, MEF2C, MFSD1, MLPH, MTUS1, NAGK, NARS2, NAV2, NDRG2, NDUFS7, NEBL, NFASC, NFIB,
NINL, NKX3-1, NRCAM, NTS, OGDH, PAK1, PAN2, PDIA3, PDZK1, PDZK1IP1, PER3, PI3, PIK3CB, PIP4K2A, PJA2, PLAAT3, PLAT, PLBD1, PLSCR4, PMEL, PMP22, PNMA8A, PODXL, PPFIBP2, PRAME,
PRKCA, PSAP, PSIP1, PTCH1, PTGER4, PTGIS, PTHLH, PTPRD, RASSF2, RASSF4, RBM8A, RFX5, RGS5, RHCG, RNF130, RPIA, RUFY1, S100A12, S100A7, SCPEP1, SEMA6A, SERPINA1, SERPINB4, SERPINB9, SERPINE2,
SGK1, SIDT2, SIK1, SLC39A6, SLC7A7, SMAD2, SMC1A, SNX1, SPINT2, SPP1, SPRR2B, SPRR3, SRSF5, SRSF6, ST6GALNAC2, STAP2, STAR, SULT1C2, SYNE2, TACSTD2, TBC1D4, TBX2, TCN1, TFF1, TGM2,
TIAM1, TLE4, TLR4, TMCC1, TNFAIP2, TNFAIP3, TNFSF10, TPD52, TRAPPC3, TRPC1, TTC39A, TYRP1, UBE2A, UCHL1, UGT2B28, UPF3A, VLDLR, WNT4, WT1, WWOX, ZDHHC11, ZNF185

Gene set: 1B
